Gene list: MRAP
Species: Homo sapiens
Database: Harmonizome dataset LINCS L1000 CMAP CRISPR Knockout Consensus Signatures
Description: melanocortin 2 receptor accessory protein. This gene encodes a melanocortin receptor-interacting protein. The encoded protein regulates trafficking and function of the melanocortin 2 receptor in the adrenal gland. The encoded protein can also modulate signaling of other melanocortin receptors. Mutations in this gene have been associated with familial glucocorticoid deficiency type 2. Alternatively spliced transcript variants have been described. [provided by RefSeq, Dec 2009] (NCBI Entrez Gene Database, 56246)
Link: https://ncbi.nlm.nih.gov/gene/56246
Set type: gene perturbation
Association: gene-gene associations by differential expression of gene A following perturbation of gene B
Measurement: gene expression by L1000 assay

Increased expression (249):
ADIRF COXFA4L2 P3H2 CDC42 CA12 NDRG1 NTRK2 CD9 SPINT2 VWF LIMA1 FGFR3 AGR2 CLU PIP BIRC3 SOX9 S100P GJA1 DLK1 CSTA IL7R KRT13 PAPSS2 CTSZ
KAZN TM4SF1 S100A2 KRT17 CPE COL1A2 PLPP3 MGLL LIMCH1 RIN2 TARP KRT5 PTPRN2 TCTA CACNA2D2 PPP1R3C HSPB8 KRT14 CHST1 SLC3A1 NPTX2 GPRC5A AUTS2 YWHAH MSMB
RTN2 BHLHE41 FXYD2 TOB1 TFF1 TMT1A AQP3 DSG3 NBL1 FST DNAJB6 TSPAN1 SERPINB5 ESM1 EDN1 NR2F1 CARD10 AKR1C3 NUSAP1 PRPF4 EZR FAM107A EMP1 NTS NQO1
TBX3 ARHGDIB BASP1 SIRT3 H1-2 INSR GLIPR1 ENPP2 PRUNE2 FCGBP SULT1C2 SEMA3F DHRS2 MYBPC1 ETS1 DHRS3 SPRR1A CRABP2 BTG1 PMP22 MXRA7 SNAP25 TMED3 RNF19B FSCN1
MGAM GALNT6 IGFBP4 MALL GUCY2C ITGA5 KRT19 SLC2A5 TMEM204 PLVAP KCNJ2 CXCL1 IGFBP6 DIXDC1 KRT16 PTN SLC7A11 ABCC3 SNX7 CRYAB MB ACAT2 BMP2 PUDP GPRC5C
PITX1 ALOX5AP TYMP KRT15 NANS GPC3 MMP9 ZNF395 S100A4 PI3 ELN EREG CAMKK2 RASIP1 MCTP1 COL2A1 SEPTIN10 MID1 ZNF185 CRIM1 PPARG SPRR3 ABCC4 PDZD8 COL6A3
CD40 EGLN3 TRIM29 FN1 TNNI2 EHD2 DAB2 NELL2 VAMP8 TPI1 TPM2 ARHGAP29 SERPINB1 HK2 PIR WASHC4 NHERF1 SPARCL1 ENC1 SAP30 TPSAB1 FBN2 CA9 PSPH TNNT1
AFP UTP14A SOWAHC GSTP1 LAMB3 STON1 EIF1AX IL17RB XIC SLC38A1 SYNPO APOLD1 BGN PALM LPAR1 COPS7A CA2 KCTD12 TRH LGALS2 TTN ADCY9 HOXB6 ABLIM1 RHOF
MAST4 AHNAK CPB1 KLF6 TMEM14A PFKP TUBA3D ARNT2 PCDH17 KRT6B TSPO MAP4K4 ANXA2 SPOCK2 IGF2BP3 APOBEC3G CALML3 ETHE1 GALNT7 LYPD3 ROBO1 LY6D DCK CEACAM6 C1QA
NFE2L2 AOPEP CD93 HSPA1A FKBP4 NUPR1 SLN NEFH TBC1D8B SDC2 KCNJ16 ACTA1 SHMT2 CHEK1 LOX TBC1D9 GLTP PDK4 CTNNAL1 LRRN3 RAPGEF5 CDH5 ACOX2 SDC4

Decreased expression (250):
GNAS, EGR3, IFI27, MYH10, YTHDF1, ASPN, EIF5, THBS2, PCMTD2, MX1, ESR1, HTR2B, IFI6, BCHE, E2F2, TXNDC9, TXNIP, TFPI2, CADM1, KDM5D, ECM1, XPO7, EIF1AY, FAM3C, RSAD2,
SLC5A6, PROM1, ADH1B, IFIT1, MX2, RPS4Y1, ABCB4, ABCA8, FAM30A, CMAHP, ISG15, GREB1, MPDZ, FZD3, LUM, TOP1, TRIM22, IGF1, VTCN1, SLC6A14, ST3GAL6, CDC20, LRIG1, MOXD1, DCN,
RAPGEF2, RCAN1, DDIT4, ZNF512B, KLF11, SS18L1, UBE2E3, LGR5, CD200, GPATCH8, TENT5C, RAI14, NELFCD, OXTR, JCHAIN, BAZ2B, TM7SF2, ATP2B4, IFI44L, MPPED2, SCAF8, SLC38A2, STAU1, PHF11, TMX4,
BST2, ELOVL2, OAS1, ELF5, MAP1LC3B, GPNMB, DBN1, PLN, USP32P2, CHAC1, SATB2, SFRP1, AFM, ZFP36L2, DYRK1A, CXCL12, PTGIS, LECT2, JARID2, TLE4, WDR26, UCP2, NPY1R, FAXDC2, FZD6,
LAMC1, GANAB, AMIGO2, CD55, PIP5K1B, N4BP2L2, SOX10, CNOT4, SOX11, ALDH1A2, CTH, SRSF5, DMTF1, GALNT3, DNAJB9, RNASET2, DIO1, CYP3A7, PMEL, CPVL, PON1, VLDLR, TSPYL4, RPS27L, AP1S2,
MYH11, C14orf132, NRN1, MAGEA3, SMAD4, EGR1, PLEKHB1, POGK, AKAP7, CFHR4, GRB14, SLC39A14, TLK2, PSAT1, APBB2, STARD7, HERC5, GOLGA8A, DCHS1, WARS1, MMADHC, ARMC9, NAMPT, ATP5F1E, RIGI,
RAB5A, OTC, CREG1, SERPINA5, FLRT3, BCAT1, CYP3A4, TAC1, IFIH1, UCKL1, GREM1, LAPTM4B, SLC26A2, ADH1C, SYCP2, TMEM255A, CPB2, F9, PPP2R2A, KCNN2, MFAP5, PROSER1, GAS7, LIPG, HMGCR,
GEM, F5, CELF2, TDO2, SLC6A15, EFHD1, UBR2, DSG2, SFRP4, PLP1, ZFAND5, IRS2, SLC19A2, TRIM26, SP110, LMO3, SORT1, BIN3, LEFTY1, IFIT5, CYP1A2, SLC25A14, RBM38, ZBTB10, SAMHD1,
NT5E, METTL5, VWA8, VAPA, CHD7, GYPC, MARCO, MAGEA12, MBD2, CNIH4, CYP2C8, SH3BP5, SALL1, B4GALT3, COCH, MSX1, REV3L, UGT2B15, CRHBP, ZNF394, DYNLL1, KDM7A, GLDC, C3, RRP12,
GYS2, RUBCNL, CYP4A11, RUNX1, RRS1, PCCB, TADA2A, RNF130, GSE1, BTBD3, VCAN, IFITM1, NINL, SERPINA4, ARID4B, AQP1, TPX2, IGFBP5, GAS1, HLA-B, RELA, MFHAS1, SFTPB, HEXA, ADAM10
